Organism: Homo sapiens
Source: Enrichr library LINCS L1000 Chem Pert Consensus Sigs
Set type: genes differentially expressed after treatment with a drug or compound
Resource: https://maayanlab.cloud/sigcom-lincs/#/Download

Up-regulated or higher (245):
IFITM3, ALB, SPRR3, KRT14, SVIL, CHL1, HACD1, S100A2, CDH2, STUB1, CP, MYOZ1, GRWD1, SNRNP25, LDB3, HSPA8, LAG3, VAPA, KIF20A, PLK1, USP13, GATA3, TDO2, DAZAP2, ITM2A,
ADRB2, FN1, MPZL2, ZIC1, SAMD4A, CALB1, MYOT, NES, GSTT1, DNAJA3, NAV2, APOBEC3B, TOR1AIP1, KRT1, MYL3, ZHX2, HSPB3, GNAS, AFP, PHLDA1, PSMG1, ZNF185, CPNE1, MT2A, DEFB4A,
ATP6V1D, PGAM1, S100A7, CCNA2, HNRNPD, CHI3L2, TPX2, KRT2, WIF1, ATP5PF, DLK1, TOX, COPS4, ANGPT1, APOA2, DES, TNNC1, AGT, SUV39H1, TRPS1, RAC2, IFITM2, PRDX2, LGR5, PKIA,
MAFB, CFH, IDH2, SGCG, PUDP, POLR2I, IFIT1, IDO1, FXYD1, SORBS2, ENOPH1, PSMA2, ENO3, NGRN, MYOZ2, TNNC2, ID3, KCNJ16, POLE3, RCN2, SLC6A14, THOC7, CRYAB, CNDP2, COA3,
DCPS, ZNF106, SEC14L1, TNC, MXRA7, MT1X, TACSTD2, CKM, METTL9, POSTN, SMPX, NEK7, MB, ACTC1, PGBD5, ATP1A2, PVALB, TYRP1, RELN, FMO2, PAH, IFRD2, UGP2, DEFB1, MMADHC,
MT1H, P2RX5, SLN, ID1, KRT10, RXRA, CTSB, SERPINB4, SF3B3, AURKB, ADAM19, SELENOT, CASQ2, TTN, SET, CDA, COL2A1, PLSCR3, HOPX, ID4, CRLF1, EIF3E, PCLAF, CBS, CLIC3,
SCAND1, UQCRFS1, MATN2, TNFSF10, GPATCH8, GAS2, PCOLCE2, SPRR1A, NCOA1, GPR87, AQP3, MT1HL1, ACTG2, SELL, DMD, MYL2, ARL5A, TBCB, GYG1, GBP1, SGCB, ZNF512B, ADGRA3, KLHL41, MICALL1,
IL32, TPM3, SERPINB3, PWP1, CD200, NNMT, SPRR2B, IFI6, RTF1, FLG, LPP, PTN, SLPI, HSPB8, UBE2E3, PPP1R3C, SPINK5, MT1E, TOR1A, DLC1, MFAP1, UMPS, PCP4, CADM1, IMPA2,
BIN1, MYL1, SPRR1B, CRCT1, SPATS2L, TNNT1, ACTA1, CHRNA1, SORBS1, PSMD6, GGH, CDSN, CALML5, DONSON, TNNI1, SIRT3, PODXL, LCE2B, TUBB2B, GLDC, KANK1, MT1F, COL3A1, HLF, PTGS2,
ACD, AMOTL2, CHRNA9, PLS3, NUSAP1, CSRP3, LSM5, DSG1, DIO2, CLU, LRIG1, CBR3, COL9A3, CDC42SE1, NDRG2, DNMT3B, IVL, COQ8A, FABP7, IFIT2

Down-regulated or lower (246):
ABCC3, ACLY, ACSL3, ACTN1, ADA2, AGR2, AGTPBP1, AGTR1, AHNAK, AKAP12, AKAP8L, AKR1C3, ALDOC, ALOX5, AMDHD2, ANKLE2, AOC1, APOC1, AREG, ASS1, ATP2B1, BCL2A1, BHLHE41, BSG, C1QB,
CAT, CCDC86, CCL20, CCN2, CD40, CD44, CD52, CD83, CDCP1, CDH17, CDK6, CDKN1A, CEACAM5, CEACAM6, CERS6, CFD, CHPT1, CKS2, CLEC11A, CLGN, COL10A1, COL11A1, COMP, CORO1C, CPS1,
CRISPLD2, CSF3R, CTBP2, CTSZ, CXADR, CXCL8, CYBA, CYBB, CYP1B1, CYP51A1, DACH1, DAPK1, DDIT4, DEPP1, DHCR24, DHCR7, DTX4, E2F2, ELOVL5, EMP3, EPS8, ETNK1, FA2H, FABP4, FADS2,
FAR2, FASN, FCER1G, FCGBP, FKBP1B, FKBP2, FSCN1, FTH1, FXYD3, G6PD, GABRE, GADD45B, GALNT6, GALNT7, GAS6, GCA, GCNT3, GNAQ, GNG11, GNL2, GOLGA8H, GPR183, GPX1, GPX2, GPX4,
GRB7, GRN, GSDMB, GSTP1, HBB, HLA-DQA1, HMGCS1, HMOX1, HOXD1, HSD17B6, HSPA2, IER3, IFNGR1, IGFBP2, INHBA, INSM1, INSR, IPO13, IRS2, ITGA4, ITGAM, ITGB4, ITM2C, JAG1, KCNN4,
KHDRBS3, KIAA0930, KRT19, KRT20, KRT7, LGALS4, LTF, LY86, MAP7, MARCKS, MED1, MED24, MEP1A, MFAP5, MMD, MNDA, MS4A3, MS4A4A, MTF2, MTMR11, MYB, MYO15B, MYRF, NDUFV1, NFKB2,
NQO1, NR0B1, NTRK2, NUPR1, OGA, OLFM4, OSBP, PAK1, PAN2, PCSK5, PHACTR1, PHLDA2, PIEZO1, PILRB, PIP, PLAAT3, PLAT, PLEK, PLXNC1, PPP3CA, PRG2, PRKACB, PRKCSH, PRSS21, PRTN3,
PSMD3, PTX3, QDPR, RAP2A, RASSF2, RETSAT, RNASE1, ROBO1, RPS4Y1, RPS6KA2, RTN3, RUFY3, RUNX3, SCD, SCGB1D2, SCGB2A2, SERPINF1, SF3B2, SFRP4, SHB, SLC16A1, SLC1A1, SLC26A3, SLC30A1, SLC3A2,
SLC4A4, SLC5A6, SLC67A1, SLC7A11, SLC7A7, SNCA, SOD2, SPAG9, SPINT2, SRD5A1, SRGN, SSX1, ST18, ST6GALNAC5, STX3, SYT1, TCF7, TEX2, TFF1, TFF3, THEMIS2, TIMM9, TIPARP, TKT, TKTL1,
TM4SF20, TM4SF4, TMC5, TNFRSF21, TOX3, TPSAB1, TPSB2, TRIM36, TSPAN13, TSPYL5, TTC39A, TUBB6, TYROBP, UCHL1, VPS28, WASHC4, WT1, XK, YBX3, ZBTB18, ZDHHC11

Set: Talampicillin
